Set: Ritonavir_HS-578T
Species: Homo sapiens
Database: Harmonizome dataset Tahoe Therapeutics Tahoe 100M Perturbation Atlas
Description: Ritonavir perturbation in HS-578T cell line (Tahoe Therapeutics)
Set type: drug perturbation
Association: gene-drug perturbation associations by differential expression of gene following drug perturbation
Measurement: gene expression by RNA-seq

Increased expression (100):
IGFBP3, CADM1, ZSWIM6, VEGFA, JARID2, RPL37A, GFPT1, HILPDA, VMP1, GOLGB1, HIVEP2, IARS1, SPOCK1, SQSTM1, PDLIM5, HSPA9, ADM, STC2, INTS6, HM13, PPP1R15A, AGO3, RPS12, PGM3, ENO2,
KMT2C, RPL31, HYOU1, PPP3CC, TGFBI, RABGEF1, CCNY, RAB7A, RCOR1, ARIH1, RPL35A, FGFR1, GDI2, TTC3, TPT1, MRTFA, CDK13, PDIA5, PDXDC1, SLC4A7, RPS8, GOLGA4, LRCH3, YARS1, REV3L,
SEC22A, KPNA4, NDRG1, TMF1, RPS25, SARS1, SOD2, BRD2, HDAC9, FNIP1, XYLT1, ID2, COPA, XPOT, FTH1, AARS1, RAB2A, COL5A1, DNAJC3, ZNF644, RPS17, TSC22D2, GNB1, RALY, KCNMA1,
NABP1, SRSF3, NFAT5, GPHN, PTPRG, RSRP1, PLEC, SPSB1, RPL37, PPP6R3, SLC2A1, HSP90B1, ANKRD17, RPS27A, RTN3, COPB1, RAB6A, EIF2AK3, ARFGEF1, SND1, GADD45B, KDM4B, TNS1, PPP1R18, FBXO11

Decreased expression (100):
- VIM (vimentin)
- FN1 (fibronectin 1)
- MT2A (metallothionein 2A)
- HSPA5 (heat shock protein family A (Hsp70) member 5)
- GAPDH (glyceraldehyde-3-phosphate dehydrogenase)
- COL1A1 (collagen type I alpha 1 chain)
- TMSB10 (thymosin beta 10)
- COL6A3 (collagen type VI alpha 3 chain)
- CD44 (CD44 molecule (IN blood group))
- MT1X (metallothionein 1X)
- SERPINE1 (serpin family E member 1)
- YWHAZ (tyrosine 3-monooxygenase/tryptophan 5-monooxygenase activation protein zeta)
- COL1A2 (collagen type I alpha 2 chain)
- ITGA2 (integrin subunit alpha 2)
- STC1 (stanniocalcin 1)
- PABPC1 (poly(A) binding protein cytoplasmic 1)
- MARCKS (myristoylated alanine rich protein kinase C substrate)
- MAP1B (microtubule associated protein 1B)
- TIMP3 (TIMP metallopeptidase inhibitor 3)
- PSD3 (pleckstrin and Sec7 domain containing 3)
- TM4SF1 (transmembrane 4 L six family member 1)
- TFPI (tissue factor pathway inhibitor)
- TRIO (trio Rho guanine nucleotide exchange factor)
- INHBA (inhibin subunit beta A)
- LGALS1 (galectin 1)
- NAMPT (nicotinamide phosphoribosyltransferase)
- TMSB4X (thymosin beta 4 X-linked)
- ZBTB20 (zinc finger and BTB domain containing 20)
- ATP13A3 (ATPase 13A3)
- EXT1 (exostosin glycosyltransferase 1)
- DLG1 (discs large MAGUK scaffold protein 1)
- RRBP1 (ribosome binding protein 1)
- POSTN (periostin)
- ITGB1 (integrin subunit beta 1)
- KLF6 (KLF transcription factor 6)
- PTK2 (protein tyrosine kinase 2)
- TPM4 (tropomyosin 4)
- VCAN (versican)
- CALR (calreticulin)
- ANXA2 (annexin A2)
- DPYD (dihydropyrimidine dehydrogenase)
- SMAD3 (SMAD family member 3)
- LMAN1 (lectin, mannose binding 1)
- WWTR1 (WW domain containing transcription regulator 1)
- RPL8 (ribosomal protein L8)
- LTBP1 (latent transforming growth factor beta binding protein 1)
- TAGLN2 (transgelin 2)
- AHNAK (AHNAK nucleoprotein)
- SBF2 (SET binding factor 2)
- TIMP1 (TIMP metallopeptidase inhibitor 1)
- ANTXR2 (ANTXR cell adhesion molecule 2)
- KLF7 (KLF transcription factor 7)
- NFKBIZ (NFKB inhibitor zeta)
- ECE1 (endothelin converting enzyme 1)
- ARRDC3 (arrestin domain containing 3)
- SEPTIN7 (septin 7)
- ELL2 (elongation factor for RNA polymerase II 2)
- IL6ST (interleukin 6 cytokine family signal transducer)
- CALM1 (calmodulin 1)
- HIF1A (hypoxia inducible factor 1 subunit alpha)
- IGFBP7 (insulin like growth factor binding protein 7)
- S100A10 (S100 calcium binding protein A10)
- EIF4A1 (eukaryotic translation initiation factor 4A1)
- LY6E (lymphocyte antigen 6 family member E)
- DCBLD2 (discoidin, CUB and LCCL domain containing 2)
- H1-0 (H1.0 linker histone)
- ADAM12 (ADAM metallopeptidase domain 12)
- TPI1 (triosephosphate isomerase 1)
- HAS2 (hyaluronan synthase 2)
- P4HA1 (prolyl 4-hydroxylase subunit alpha 1)
- STAT1 (signal transducer and activator of transcription 1)
- OSMR (oncostatin M receptor)
- HMGA1 (high mobility group AT-hook 1)
- PLAUR (plasminogen activator, urokinase receptor)
- B2M (beta-2-microglobulin)
- CAV1 (caveolin 1)
- NUCKS1 (nuclear casein kinase and cyclin dependent kinase substrate 1)
- RICTOR (RPTOR independent companion of MTOR complex 2)
- RPL18 (ribosomal protein L18)
- NRP1 (neuropilin 1)
- S100A9 (S100 calcium binding protein A9)
- ASPH (aspartate beta-hydroxylase)
- PARP14 (poly(ADP-ribose) polymerase family member 14)
- CDH2 (cadherin 2)
- ITGA5 (integrin subunit alpha 5)
- CALU (calumenin)
- PFN1 (profilin 1)
- ANKRD12 (ankyrin repeat domain 12)
- PTMA (prothymosin alpha)
- WASF2 (WASP family member 2)
- DPYSL3 (dihydropyrimidinase like 3)
- SH3BGRL3 (SH3 domain binding glutamate rich protein like 3)
- CANX (calnexin)
- HDLBP (high density lipoprotein binding protein)
- ALCAM (activated leukocyte cell adhesion molecule)
- IFI6 (interferon alpha inducible protein 6)
- CALM3 (calmodulin 3)
- CALM2 (calmodulin 2)
- PGK1 (phosphoglycerate kinase 1)
- HNRNPA2B1 (heterogeneous nuclear ribonucleoprotein A2/B1)
